Set: CRCGN016_MCF10A.TP53.M_24H:K03
Species: Homo sapiens
Database: Harmonizome dataset Carcinogenome Chemical Perturbation Carcinogenicity Signatures
Description: phthalamide 11.14 um perturbation at 24 h in MCF10A.TP53.M (Carcinogenome)
Set type: small molecule perturbation
Association: gene-small molecule perturbation associations by differential expression of gene following small molecule perturbation
Measurement: gene expression by L1000 assay

Increased expression (18):
- PPARG (peroxisome proliferator activated receptor gamma)
- AMDHD2 (amidohydrolase domain containing 2)
- GATA2 (GATA binding protein 2)
- ZNF318 (zinc finger protein 318)
- FGFR4 (fibroblast growth factor receptor 4)
- CGRRF1 (cell growth regulator with ring finger domain 1)
- TBPL1 (TATA-box binding protein like 1)
- DENND2D (DENN domain containing 2D)
- MCUR1 (mitochondrial calcium uniporter regulator 1)
- ACBD3 (acyl-CoA binding domain containing 3)
- DHRS2 (dehydrogenase/reductase 2)
- TCFL5 (transcription factor like 5)
- TSPAN6 (tetraspanin 6)
- PCOLCE2 (procollagen C-endopeptidase enhancer 2)
- LIN7A (lin-7 cell polarity scaffold A)
- NAA15 (N-alpha-acetyltransferase 15, NatA auxiliary subunit)
- LPL (lipoprotein lipase)
- SYNGAP1 (synaptic Ras GTPase activating protein 1)

Decreased expression (26):
GOLT1B, ATF5, MAPK13, HSPA1A, DHRS7, PRPF4, KIF14, TRAP1, RALGDS, MT1X, TIMP1, IGFBP7, TUBA4A, CMAS, BASP1, THAP11, HDHD3, CLPX, SLC31A1, FKBP15, POLE3, ATG3, INTS13, CDK5RAP2, KRT14,
PRCP
